Perturbed factor: FLI1 (DataSet_01_13)
Organism: Homo sapiens
Source: KnockTF
Method: differential expression after knockdown or knockout of a transcription factor or cofactor; direction is not given

Most changed genes, in the source's order (500):
TIMP4 CXCR4 SV2B MGP RGS5 ARHGAP29 DKK1 TAGLN NQO1 EMCN MYLK FOXC1 RGS4 CRYAB PPP1R1A CRLF1 CPB2 CCK NUPR1 COLEC12 RND3 RIPK4 SPARCL1 TRPM4 GNG4
CCN2 CHAC1 IGFBP7 RHOH RHOB CCND1 HSD17B2 CYP26B1 SNAI2 SH2B3 SYBU ADM BCL11B PTX3 ACTG2 TRIM16 SIK1 KMO RAMP1 PRKCB C7 AZGP1 FCGRT TNFRSF12A GCLM
RAI14 INHBE SULF1 SLC37A4 BST2 GYG2 DNAJB4 PLS1 OLFML3 STK32B TRIB3 IGSF3 S100A10 OSR2 STEAP1 GPNMB CNTNAP2 TPM1 DNAJC12 HSPB3 SYNM CDC42EP3 FSTL1 NPY1R DRAM1
CCN1 PLSCR4 CREB3 SLC7A5 GDAP1 SOSTDC1 UGCG CLSTN2 ATF3 CAVIN2 MYO10 FGD1 WARS1 LARP6 SLC39A7 FERMT2 GFPT1 LIMCH1 HSD17B8 CHAF1B LDB2 VCAM1 RUNX3 TMEM100 GRK5
ARC SCYL2 ICAM3 ANKRD11 KANK1 MYC PDSS1 GNG12 LTBP1 LOX MAPT IMPA2 ARHGEF6 FARP1 KRT8 CTSO COL5A2 FHL1 HERPUD1 AMOTL2 IGFBP2 CYBRD1 NR0B1 GRP S100B
TRAM2 SLC29A1 ANXA1 ABHD6 SERPINH1 POLE2 SAT1 SH3BP4 RASSF2 PNP MACROD1 ARID5B DAPK1 PALLD CER1 PBX3 HEG1 FABP6 MED8 MCM10 COL3A1 GLB1L2 TFAP2B RHOBTB1 MBNL2
ALDOC CYRIA FAS H2AC6 PTGER3 MLLT3 CTSD LPIN2 YPEL1 MN1 ITGB2 DNMT3B NRBP1 ITGAV PCSK2 MT1X GNS NCAPD2 DDIT3 ITM2A ID2 SPARC PCNT CTNND2 CKB
SDF2L1 XBP1 TM7SF2 FZD7 TPD52L1 DSP DNAJB2 CLDN1 DNAJB6 CALD1 EEF1A2 PMP22 HEY1 GRAMD2B CBX4 GAB2 OLFM1 NTHL1 NELL2 C11orf24 DKFZP586I1420 MARCKS FAM111A P3H1 MICA
GBP1 APEH MAGEH1 RNF41 ZYX COTL1 JAG2 MPST INPP1 RIT1 DHRS3 QSOX1 NKX2-2 LHFPL6 TRIB1 LOC730101 MCCC1 LIMA1 TRAF4 NDST4 KANK3 EPHB3 GOLT1B NEU1 SLC10A3
LRP10 IRS2 MYOM2 ZNF124 SLC17A7 ETHE1 GABARAPL1 TRAM1 FLI1 MCUB CRYL1 FDXR ZXDC MFHAS1 SDC2 RAB5B ATP2B1 MYOM1 DNM1 ITPRID2 LBH PRKAR2B HYOU1 MID1 SEC24A
FOS OLFML2B SNAPC1 FN1 TTLL12 RBMS1 ASL RNF144A TNFAIP6 NR2F1 JAG1 TRHDE PDK1 DUSP12 PTPRF NCKAP1L COQ3 SORD TES WFS1 EPB41 FUCA1 PODXL PFKP DCX
GLIPR1 ABHD4 ACTN1 FNBP1 MFSD1 CADPS2 DENND2B B4GALT2 KPNA4 TMEM127 DDIT4 COL5A1 MAP1B TSPYL5 ELOVL2 HS1BP3 CD83 ACTA2 BCL10 DYNC2H1 MT2A HOOK1 AKAP7 PFAS IFRD1
BAHCC1 DCN SLC30A3 GOSR2 MEIS2 YIPF5 CHN2 ATXN1 SLC24A3 BAG3 ZNF804A DCLRE1B NRCAM GBF1 TMEM208 BPNT2 PAX6 LMO3 SDHAF3 ALG6 MLC1 HSPA5 HES1 SLC26A2 OLFML2A
MMP2 TARBP1 DOLK CLEC2B ANGPTL4 SIRPA TCF7L2 GCLC CAPRIN2 TCEAL9 MYH9 SH3BP5 OBI1 TRAPPC6A GPSM3 ORC1 PEA15 FTH1 SEC61A1 THY1 NRN1 CLIP3 P4HTM DUSP6 NAV3
SERPINF1 NAGK EIF2AK3 ZCCHC8 CFH ACBD3 EPAS1 TNNT1 POLA1 SCD SF3A2 ASPH CDH11 MICB CDK2AP2 DDR2 PLAAT4 BACE2 ETS2 EPHA2 FCHSD2 TLE2 EXOSC5 ICAM4 CYB5R1
NMD3 PARN MACROH2A2 WEE1 CDKN1C ATP10D UBE2G2 SMAGP ADISSP MTR SLC27A5 LRFN4 DCXR SOBP TLCD3A NINL KIT GAMT OGDHL PPP3R1 CTSA RCN1 THBS1 APOLD1 PDLIM2
HACD1 CDK14 PTPN22 MDFI NIBAN1 RPS6KC1 SIPA1L1 YIF1A GOLGA3 CALU TCF7L1 PDE9A GBE1 CAP2 FAR2 ATP6V1C1 SPIN1 KCTD12 CXADR IL1RAP PGM3 ANXA2 TSSC4 ATP1B1 MYBBP1A
SULT1A1 GYS1 HJURP RNF40 EEIG1 SRPK1 HK2 GAS1 SLC5A6 HOXC6 TMEM50B SLC25A10 VCL EPB41L2 STXBP1 MKLN1 DEPDC1 UGDH HSPH1 IRF9 DSTN POU3F2 TMEM115 CSRP2 NANS
JUNB IER2 TRAK2 MANF PSMC4 STT3A KCNH2 MAP1LC3B NIPSNAP2 CALR PEX1 TSLIG3A ADA UTS2 CHORDC1 UNG DUT MGMT DCLRE1A IGF2R GADD45A FUT8 DDB2 LMO4 VGLL4
SHOX2 BAG2 CD320 FAH GCH1 CHPF2 NGFR SCAMP1 BTN2A1 ZIC1 PDGFRB CEP70 TFE3 NCBP3 RNF141 DECR1 LARS1 MYLIP MAFB SLC7A11 PTPN9 TUBB2A MOAP1 AKAP1 ADRM1
